GSE225982 1 V 0 EZETIMIBE HUMAN
Homo sapiens, Enrichr library RummaGEO DrugPerturbations 2025

Study: GSE225982
Set type: genes differentially expressed after treatment with a drug or compound
Resource: https://rummageo.com/

Up-regulated or higher (1057):
UCK2, PDIA6, PPY, ENTPD7, TMEM208, CSNK2A2, USP46, SNX25, NRP2, DCAF13, TET3, EAF1, UGGT2, PXDC1, ETF1, SLC25A6, STK24, TMEM185B, PHF10, CCND1, DHX32, EIF2S3, ANKRD44, MRPL3, PLAUR,
SLC7A11, DDX56, C6orf62, SLFN5, PSAT1, TM6SF1, SLC33A1, PATL1, RPL4, RIOK3, UBQLN4, SURF4, RPL19, CYSTM1, GRB10, G3BP2, RHPN2, RPL18, ARF1, CEMIP2, PTRH2, RIOX2, FRMD6, ATRN, SDF2L1,
MLXIP, UBASH3B, TBX3, HMOX1, TM9SF2, STX5, RNF4, PHGDH, SESN2, PAWR, MIER2, EEF1B2, FGF13, GPR107, TES, BTN3A3, PDLIM7, EIF3D, DNAJC1, RCN1, HOMER3, COG3, UBE2M, PCDH1, TAF13,
EIF4EBP1, SEPTIN5, ARPC5, NSA2, PPP1R15A, SMIM14, ERN1, CBLL1, BNIP2, RPL7, NUAK1, CDH4, SLC25A21, TRAPPC3, LARP6, RTCA, SMOX, ARMCX6, DLC1, VLDLR, LRRC17, TMEM243, FLRT2, KSR1, RRP1B,
UGGT1, GANAB, CAPRIN2, PDPK1, ATP2B1, SRP72, SEC24D, N4BP2, KLF13, PYCR1, GLMN, TBPL1, LAMC2, CKAP4, SSR1, BLOC1S2, SINHCAF, HERPUD1, RPL13A, COL7A1, SLC35B3, USP7, RCC2, NOMO2, CLPTM1L,
CORO2B, ATP6V0A1, KDM7A, IL6, MYC, RAB32, ERLEC1, TMEM258, TOR1A, EGFL7, EIF2S2, VASN, HOOK2, AMIGO2, SNAI1, ANKRD46, CDK2AP2, FBXO30, BNIP3L, NGEF, GOLGA3, SMIM13, TMX2, GOLGA8B, EPRS1,
RPS25, PDIA3, ELMOD1, MTDH, MYDGF, UBE2V1, ABCE1, TMED5, IDS, DDX3X, CDK13, RPS20, ZNF384, DAZAP1, NOL7, RNF187, SMG8, RUSF1, YARS1, LOC102724560, EIF1AX, PAIP2, PRKCSH, SLC22A15, SKIL,
PDGFC, CFAP73, KCTD15, ZPR1, PREB, FNDC3B, LACC1, PTPRF, FZD8, HSDL1, MRPS35, TP53I13, MAFG, WDR43, SGPL1, LRRC1, AAR2, METRNL, AEBP1, SIRPA, NUCB2, ZNF146, VDR, VIM, NBPF15,
COX5A, SPOCK1, MSANTD3-TMEFF1, MYO19, HSPA13, GMPPA, LAMP2, COL15A1, ETS1, SEC16A, ITGB3, ARIH2, NLRP1, CPEB4, ZCCHC7, EIF5AL1, RPS6, INSIG2, TGFB1, VTA1, RPS8, ELL2, ETV5, CADPS2, SERPINH1,
LRRC8C, CDK17, TRIB1, ANO10, SPDL1, FAM168B, ITM2C, RPL14, PRRC1, ZNF550, SARS1, SLC35E1, GHITM, PLXND1, CHPF, GABPB1, PDIA4, KLHDC7B, CCDC91, UFD1, DCUN1D5, LCN1, DVL1, DLG1, RILPL1,
FICD, FAM91A1, CSGALNACT2, ZPLD1, DYM, UBXN1, UCN2, CISD2, CDYL2, CEBPG, RACK1, SYBU, UBQLN1, RPL5, AP3D1, ATF6, COX7A2L, BET1, MSTO1, UBALD2, RANBP9, KDSR, P3H1, COPE, PCDHB16,
AFAP1, OGFOD1, TNFAIP6, FIBIN, GMPPB, CDK4, GTPBP2, CLDND1, E2F7, PRPSAP1, RALA, GNA13, LRRFIP1, RC3H2, RRP12, MOGAT2, NCF2, THUMPD1, HAGH, PALLD, HIVEP1, RGS3, POM121, TXNDC11, PSMD8,
GBE1, P4HB, ACTG1, SRPRA, ADAM19, CDR2L, MTHFD2, HM13, SFTPA2, RPL23, ATOSB, CDH2, NFE2L1, RPLP2, PTPN23, UNC50, RNF44, RAB7A, MYBBP1A, RAP1B, SLC4A2, IFRD2, UBC, ZNF593, SLC9A1,
EDEM2, RFLNB, TCEA1, SLC39A6, EIF3F, ZNF770, TPRG1L, EEF1A1, RSL1D1, SLC20A1, VPS26C, STT3B, PNPLA8, BPNT2, RPL6, KDELR1, TPST1, DNAJC3, PAPPA2, EEF1G, B4GALT1, HAPSTR1, TNFRSF12A, TSEN15, PTK2,
MAMDC2, RPS27, SF3B5, EBNA1BP2, SARAF, DNAJC10, DPAGT1, TMEM200A, IPO7, P4HA1, GOLGA4, FYN, RTRAF, VCP, SLC39A14, TMED4, HMGA2, SSU72, NOP10, ABHD4, EPOR, ADM2, HSPA9, RPL12, CTHRC1,
TVP23B, METTL1, SLC6A9, GCLM, CLIP4, BTF3L4, MAPK6, SERBP1, SCN9A, NARS1, FAU, NOP16, RPS27A, NFKBIZ, IER3, ALPK2, CNIH1, PELI2, JTB, XBP1, COPA, SLC1A5, SRFBP1, SEC22B, IFRD1,
TRUB2, ZBTB21, ATF4, SRP19, SLC35B1, KLF10, SEC11C, KDM6B, RBBP4, CNOT11, TRABD, TNS1, CNEP1R1, MACO1, CCNI, SERP1, CLINT1, TYW1, AIFM2, GTPBP4, RPL10A, NRBF2, CDC37, COMT, STIM1,
XYLT1, OSCAR, SACK1G, RPL8, TRIM27, TRAPPC10, LRRC15, JOSD1, RPS14, MAP2K1, LRRC59, TXNDC15, FKBP10, UHMK1, CMPK1, FXR2, SH3BGRL, LMAN2, FLNB, SPCS3, DNAJB11, RPS3A, SGCG, URB1, ATF3,
RPLP0, LMAN1, TTC3, TPM1, CCT6A, GNS, SND1, DAD1, SLC7A5, ARFGAP3, ATP6AP1, SPIRE1, ORAI2, ANKLE2, GRAMD1A, SOCS4, INPPL1, RPL21, ALG3, PPP4R3A, TACR1, UBAP2, BPGM, TULP3, GOSR2,
ZZZ3, GATA6, RTL8A, NRAS, RND3, SLC38A5, PFDN2, SEC24A, CERK, RPS12, LTAP1, CCT2, CMSS1, GOPC, PRMT1, PPP1R13L, GADD45A, TBC1D20, SERPINB8, ARFGEF3, RWDD2A, CMKLR2, SIAH2, SCRG1, TM9SF3,
VEPH1, PANK3, TEAD3, KATNB1, GOLM2, LZTFL1, AKR1C1, SYVN1, ELOC, NME2, BMPR2, AKNA, GARS1, SLC35C1, TMCO1, NDEL1, BTBD10, ESM1, TM9SF1, FNDC3A, DUSP3, ZFR, RAI14, ULK1, XPOT,
IRS2, SCYL1, MORF4L2, PTPRK, STK38L, PLCB4, GOSR1, GOLGA1, RPL38, NT5DC2, NUS1, RNF6, UBL3, VPS37A, RPL27, PRDM16, DOCK10, DDIT3, TMED2, C2CD2L, ATP13A3, KCMF1, TUSC1, AARS1, PRNP,
RPS24, CAGE1, AHCYL1, WSB2, BNC1, SLC31A1, DPH3, DPP9, TMED10, YPEL2, SYT1, TMEM167A, MXD1, GRAMD4, DERL2, REXO2, PELO, CEP120, MANF, DACT1, BCL2L2, ATP6V0A2, PAPOLA, IGF2R, TPT1,
NEDD9, SERINC5, TENT5A, SLC25A37, SNAP23, AUTS2, ACTN1, MYO5A, PARG, NTM, ARHGEF2, NT5DC3, CCT4, AMMECR1L, PPP1R14B, PVR, GLT8D1, RNF103, TSLIG3A, SEL1L3, KCNG1, SRGAP1, FBXO32, FTH1, CDC42SE2,
THAP5, ARF4, SPCS1, DENR, KLHL21, SETD7, TMEM209, SEC61A1, MDM2, EIF1, MARS1, POLR3D, NCKAP5L, CDC34, KLHL24, PRELID3B, TRIM16, IL1RAP, LARP1B, BEX4, MAGEH1, GPT2, KRT7, PCK2, SRPRB,
PRDX5, DDIT4, ALG2, SRP68, CFAP36, HDLBP, C22orf23, SH3KBP1, MFAP2, RPS13, NR1D1, GOLGA2, SPRYD3, ASB1, NSD1, SEMA7A, SLC26A2, LMCD1, TMEM268, SUCO, EIF2S1, MXRA8, TIMM9, TUSC2, MIA3,
PSMD11, MAP3K2, RPS23, FNIP2, JMJD6, CHPT1, DLGAP3, GPBP1L1, PSMB7, TRIM4, MYO10, APBB2, HYOU1, ATP13A2, CD55, ITGA11, RPL37, TAX1BP3, SCAMP3, TASOR2, ZNF281, SELENOS, RPL36, NAGK, NAA50,
BCAT1, CCPG1, BET1L, ADAM17, HSPA5, SRRD, OSTM1, BMAL1, IDH1, SEC23B, FAM114A1, ZNF664, PDGFA, TCP1, PGM3, ARHGAP26, LOX, ITGB5, TSPYL2, PUS1, RMND5A, FTSJ1, SMYD5, IARS1, EIF3L,
PTTG1IP, SEC63, STT3A, ZBTB43, CALR, ADAM12, COPB1, CSDE1, MOGS, SMURF1, WIPI1, ZFAND5, TCEAL9, RUNX1, ATP2A3, TMBIM6, EEIG1, WBP2, CLCN3, FKBP11, TGIF1, RPL37A, RPS15A, EDF1, SPPL2A,
OSMR, MPZL1, GORASP2, FSTL3, TRIP11, EIF4A1, PIWIL4, SEC61G, PLPP5, TMEM181, TLNRD1, UFM1, P2RX1, DNAJB9, NACA, FKBP14, MMP2, TBC1D2B, CDC42SE1, DHX16, NBAS, SLC38A1, EIF4B, SIPA1L3, SSR2,
EIF3C, TNNC1, C1GALT1, AZIN2, DYRK3, HGS, MARF1, ABHD2, NPM1, RPGR, NREP, RHEB, ZDHHC9, HNRNPAB, LURAP1L, CHMP1B, DNAJC24, BCOR, TAX1BP1, JMY, SLC2A10, EIF5, HRNR, PLOD2, DGKI,
STEAP3, FN1, THOC5, DYRK2, SBF1, TMEM263, UBE2D3, BHLHA15, PPTC7, RPN1, KRTCAP2, TMED7, FAM177A1, LRP10, NMD3, TOMM7, SHMT2, RPS28, SERPINE1, GADD45B, RPL27A, STK17B, PLEKHB2, SLC25A32, GDNF,
RUSC2, GFPT1, RPS18, SRXN1, SGTB, HS3ST3A1, PLEKHO1, KIZ, ARID5A, PLEKHA8, ACVR1, P4HA2, CHRNA9, HECW2, RAB5IF, PSMD2, SEC61B, ITPRIP, HEATR5A, ULBP1, ICE1, DNAJC2, PDZD8, RCN3, ERRFI1,
NUPR1, CLIP1, CYCS, HIVEP2, RPL3, MRC2, CANX, EIF3J, RBM15, RAB2A, ARCN1, MAP2K2, FOXP1, PRR5L, GCC1, MSANTD3, TARS1, PABPC1, GOLT1B, PODXL, ATP6V1E1, FBXO45, SEL1L, LARS1, BMS1,
BYSL, VEGFB, TNPO1, RAB5A, SRPX2, PABPC4, RPS4X, LIMS1, C8orf76, TCP11L1, STEAP1, MAP1S, RPSA, CEBPB, CLTA, STX2, PPP2CA, CHCHD2, YIPF3, POGLUT1, MTHFD1L, SQSTM1, PDE8A, APCDD1L, PMEPA1,
EIF3H, SLC1A4, CHAC1, AP4E1, SLC35F6, RPL35A, RPL39, ITPR1, PRMT5, ZDHHC5, RSL24D1, RPL11, NADK2, OSTC, RPS17, TMEM267, SYNE1, SLC38A7, SEPHS2, VMP1, RFK, RAB18, MEF2D, CPEB1, PTGS1,
DNAJC16, SSR4, BHLHE40, UCHL1, FKBP2, NSMAF, TULP4, SSR3, NPAS2, VEGFA, VDAC2, EDEM1, OCIAD2, POLR1G, UBE2O, MAFK, NOX4, SEC13, SLC52A2, AP1AR, RPL15, PPIB, CALU, ARHGAP32, PPP1R9B,
ESRRA, RB1CC1, CDH13, COPG1, TCF25, TMF1, EMC7, GABARAPL2, POU2F2, SEC31A, GET4, NEK7, TMEM45A, MTHFD2L, KLC3, ALDH1L2, OSBP, RAB10, GALNT10, UBE2J1, TNFRSF10B, NALCN, WNT5B, SPECC1, RPS16,
MAF1, FUBP3, YKT6, TRIB3, EIF1B, BTG1, FOXP4, SPSB1, MRAS, TMED3, BCAP31, SETBP1, PRDX4, PES1, EPHB2, SLC7A1, CREB3L4, XIAP, UBA52, PLEK2, ZBED4, TXNRD1, MED8, SLC4A7, NIBAN1,
UBE2K, GFPT2, YIPF5, DERL1, SH3GLB1, GSR, MICAL2, ZNF22, BRPF3, DDOST, ATP6V1G1, RASGRF2, CARS1, CHST3, PHLDB1, GOLT1A, GNPNAT1, TOMM20, LOC102724428, PARM1, USP48, ATG13, SLC16A1, CTNS, RPL7A,
ARHGDIA, HIF1A, ABHD5, TWF1, RNF41, BRWD1, FBXW11, APBA1, TOM1, PELI1, ZNF827, IBTK, ADIPOR1, YRDC, PRPH2, GDI2, GNL3, RPL29, GPR157, KDELR2, ASNS, RTN4, TRAM1, TP53AIP1, NDRG1,
C8orf88, UNC5B, CLSTN1, AK2, SPINK1, CCDC124, ANKRD11, CTPS1, TMED9, MAP1LC3B, PTAR1, RPS3, CHST11, URI1, NIFK, ADGRL4, PDLIM3, RPS5, CLTCL1, PRKAB2, NUP58, PACC1, KCNJ15, AGPS, SH3PXD2A,
LONP1, SGK1, EPGN, PXDN, CEP170, SMAD7, INSYN2B

Down-regulated or lower (757):
TRPA1, ARHGAP18, LAMB1, CCBE1, CYBRD1, FZD7, TIMP2, NOTCH3, IL7R, PLPP3, SSTR3, SLC44A2, PCYT2, RALGPS2, EMP2, GCNT1, ECM1, ST3GAL5, APOL1, PPP1CC, ADAMTS2, FCGRT, GJA1, SNAI2, SYNE2,
RIN1, NLGN2, PTGFR, NPPC, MCM8, ATP2B4, CCDC102A, FZD4, FOXF2, RGS4, AP2B1, RASSF3, IGFBP6, SEPTIN9, SYTL2, TBX5, PACRG, OAS3, ZMYM4, S1PR3, ID1, SAMHD1, APBB1, SH3BGRL, RBM43,
DHX58, CYB5A, CEP152, RHOJ, NDRG3, LGALS3, PLEKHA4, TNS2, VGLL3, TMT1A, TBC1D4, S100A10, PYGL, OSBPL1A, NYNRIN, RPS6KA2, SLC35A1, EHBP1L1, N4BP2L1, PTN, DKK1, NPTX1, AHR, NCAPH, PCSK9,
CUL4B, NMT2, TFDP2, CCDC85B, RAB30, EFHD2, FBLIM1, RAMP1, CFB, CCN4, C1RL, CELF2, C11orf87, HOXB3, FAXDC2, TGFBR3, RDH10, C21orf58, TNFSF13B, RBMS3, MYOF, MDK, ALAD, NTHL1, LMOD1,
VCL, DSEL, PLAU, TNFRSF11B, STAT6, ABCC4, VSIR, KNL1, MMP12, SNN, TMEM119, PTGIR, ARL9, ZNFX1, MDGA1, PLCD3, SIX4, FGF5, CABLES1, ASIC1, VWA5A, PDLIM1, PPA1, TM4SF1, GPRC5D,
SOD3, LRRCC1, FOSL1, PDE6G, MAP2K3, TOMM34, IRAK4, SMAD3, CDC42EP4, MEIS2, TNXB, OAS2, GDF5, EFEMP1, PEG10, TBX4, MGP, MTUS1, RAD54B, USP13, AHDC1, STARD5, SUMO2, DEPDC1B, ACCS,
NLRP14, EHD1, ATP5IF1, SCN1B, THRA, COL5A3, PDGFRA, STIM2, TRIM14, NHSL2, COL4A5, C18orf54, OLFML1, QPRT, MEST, POLR2A, EMP1, ARHGAP29, TPM2, CNFN, LRRC20, CALM3, GBP4, CARD10, CHRM2,
NEK9, EPS8, ARHGAP28, PDE4DIP, HAUS5, CHN1, DTX4, ADIRF, PROC, CDHR3, ETS2, PRICKLE1, LMNA, PLEKHH2, PCBP4, ADRB2, CKB, LGR4, TK1, CSF1, RORA, PLAT, CXCL6, NFIX, IFIT2,
S100A4, TMEM131L, TIPARP, SPTBN1, FYCO1, CAVIN2, FMO3, TBC1D19, PLEKHA6, TAPBP, DBNDD1, CDC7, ABCA2, PTGIS, SGIP1, TMCO4, SHANK2, IFIT3, CD83, ST6GALNAC6, MN1, ID2, ADAMTS8, HERC4, PCYOX1,
LHFPL6, HADHB, ANXA3, CLDN11, VCAM1, TRAFD1, OPTN, TP53I11, USP33, PFN2, TLE5, MYH11, EBPL, FZD1, TSPAN9, DGKA, IFITM3, UBR7, ADAMTS15, IKBKE, PSMB9, GLYAT, SOS1, TRPV2, CDH24,
ABI3BP, SGSH, BACE1, ZFYVE21, PRTFDC1, F2R, RAB11FIP1, ARSJ, NCMAP, PERP, WLS, TMTC1, ECI2, CCN3, C4orf33, NAPRT, PNKD, CXCL16, SCRN1, SLC18B1, AMOT, TNFRSF1B, SAV1, ADAM33, CD81,
REV3L, EEPD1, TMEM35A, NEK2, PDE5A, SMIM10, PLD2, TRAF1, KANK2, CHIT1, ADCY9, STK17A, SNCG, SEMA3B, TENM4, TNS3, EPSTI1, TEP1, CCKAR, NXN, MATN2, NBPF3, KAT2B, LAMA4, PPL,
NFIB, MAP3K6, SLC5A4, CYB5B, CDKN2C, ZNF395, PIK3R3, LRBA, PRKD1, KRT19, ASF1B, CTNND1, ZNF503, PTGER2, CSGALNACT1, MVP, SH3D19, CCR9, HSPA1A, CDON, CAMK2D, HSPB6, PKIG, CTSC, MYLK,
ZFPM2, FGL2, UPK2, POLR2L, TNFAIP3, IQSEC2, EFEMP2, SELENBP1, JPT1, CDK1, BCR, CASS4, ECE1, MCM3, MAP3K5, HMG20B, C4A, COL9A3, ZMYM3, FKBP5, TRERF1, SOX5, CYP2S1, ECT2, PBK,
FBLN1, MYCBP2, FSD1, SORT1, ZNF43, SLC2A4RG, TYMS, LIN7A, MYO18A, IGFBP4, IFNGR2, FGFR1, PYCARD, RBFOX2, ADD1, ADAMTS14, ZNF703, PHIP, LRRN3, RELN, DEPP1, CYTH3, SPATA13, EPB41L2, FAM171B,
CASP1, LY6E, MECOM, LRIG1, C1S, PTPRA, LRP5, INCENP, PEBP1, CAPN1, MRGPRF, DHDDS, WEE2, ARID5B, DPF3, ZFP36L2, COL6A1, DECR2, CFH, MYH10, GPD2, SECTM1, ANKRD33B, FKBP9, UBA7,
LSAMP, SPTAN1, KIAA1217, RASSF2, TMC8, C14orf132, LGALS9, CARD6, AK5, CAMK2N1, SPARCL1, POLA1, GNG2, CEP192, ADAMTSL4, AHRR, CAPN5, PCDH18, FGD4, MCM4, MGARP, DENND3, TUBB2A, LASP1, LAYN,
SEMA3A, HEPH, NTN3, SLC5A3, FRY, SLC14A1, SOCS5, SIPA1L1, GSTM5, TINAGL1, SQOR, TJP2, PHYHD1, DAAM2, GRIN2A, TONSL, ACOX2, OLFML3, CABIN1, PIF1, SSTR1, COLEC12, FAT4, HLA-DMB, TLN2,
ZNF436, BRIP1, TRIP6, CADM1, SERPING1, ANXA11, SIX1, FLRT3, GPSM2, PIAS3, AREG, MTFR2, GPC6, DGLUCY, SDC4, RFX5, NECTIN3, IFIT1, PRSS12, TLR3, ITGA10, HSD3B7, ARL6IP5, PTPRS, FANCI,
CCDC14, OR52K1, IRS1, PCDHGC3, KCNF1, KIF23, LRG1, SEMA3D, AGRN, CDC25B, TCF19, OXTR, KIF20B, PRSS35, PHTF2, GNG11, RGS2, ABCA8, SORL1, SHROOM3, PLK4, MINDY4, ANXA6, RSRC1, LPIN1,
RRM2, RAB31, LXN, IRAG1, TGFBR2, SHB, GNAI2, VAMP5, AHNAK2, SEMA4B, RERE, MYBL2, APOBEC3F, CORO1B, CXCL10, ITGB8, PML, GSDMD, CITED2, ZFP36, ARHGAP42, ZNF608, PRDM8, MINK1, CCDC85C,
LMBR1, TMPO, SIK2, SLC16A4, MOV10, ITGA6, HSBP1, ADD3, DIAPH3, MAP4K3, TRIOBP, ERC2, PLSCR4, RNASEL, NFATC4, ALDOC, NFKBIA, ZC3H7B, PIANP, GSN, BDKRB2, CD200, CCNA2, EHMT2, MX1,
HS6ST1, SMIM29, HSPG2, LOXL1, NEIL3, MYBL1, BCAM, CD47, SEMA3F, PRELP, MAMLD1, TRIM22, SGCE, TACC3, TBX2, TWSG1, TNFAIP2, TRPM4, IFITM1, DPYSL2, SSC5D, CD4, ITM2C, ZEB2, SULT1B1,
MPG, SPATS2L, ARHGAP17, SELENOH, TDRD7, DHCR24, CYB5R3, TMEM123, CNKSR3, CD68, MAOA, SYCP2, RUFY4, SYNPO2, LAMA5, CNTNAP1, PLCB1, GREM2, CRABP2, HFE, SUN1, CCDC60, KLF6, RBX1, LANCL1,
CYFIP1, TNFRSF19, CCDC102B, SKA2, MXRA5, HS6ST3, HERC6, MBNL1, GNG12, ACTG2, OSR1, MXD4, SPEG, MAOB, C1R, STMN3, GMPR, CEBPD, FAM110A, CDH6, RECK, FRRS1, TGM2, BRCA1, FGF7,
CARMIL1, SCARA3, NEURL1B, NUCKS1, CXCL12, HR, MATCAP1, ADGRG6, MAP3K7CL, WDR62, PPP1R12B, SYNE3, WIPF1, KCNK2, SMCHD1, SELENON, PRDM6, DZIP3, GBP1, PRR23A, LAP3, NDC80, NCAPG, CEP250, ANGPT1,
IL1R1, COL8A1, CACNG4, DHFR, YWHAQ, CTTNBP2, SSBP2, RBM5, MICALL2, TRNP1, STX17, MVD, GRAMD2B, ANKRD13A, RARG, ITSN1, KIAA1755, CNOT12, FAM111A, CA12, SCFD2, DTYMK, FAM107B, ARL4D, CD248,
GALNT5, CLIP3, TRAM2, EXT1, SPOCD1, PCDH7, WNT5A, SH3BGRL3, FLOT2, HERC5, THY1, KBTBD13, SLIT2, TSPOAP1, SNX7, NEDD4, ESPL1, FES, EHD4, IFITM2, IGFBP2, MASP1, S100A6, LUM, PODN,
MARCKS, FAM20C, ADAMTS1, SULF1, ARHGAP21, TM7SF2, SETDB2, EXO1, LPAR1, SERPINF1, SLC2A12, ALDH3B1, MGAT5, SMARCA1, PLEKHG4, TMEM175, ANGPTL1, GNAI1, CHEK2, TMSB4X, GBP2, TNFSF10, SVEP1, ABCC1, UACA,
PBX2, PHF19, SYNPO, L1CAM, PGM5, LIMCH1, PAPSS2, BRCA2, HSPA2, HLA-E, CDKN2A, ERG28, TRANK1, ITPRID2, NFYB, AK3, TUBA1A, PCLAF, LIFR, SLC4A8, PHLDA1, HSD11B1, BNC2, BDNF, GPRC5B,
MEIS1, TPGS2, KCTD12, APCDD1, EPAS1, GSTM2, PARP4
